Mt1G Luhmes Sensitive Neurotoxicity GSE150005 6
Homo sapiens, Enrichr library RNAseq Automatic GEO Signatures Human

Study: GSE150005
Set type: genes differentially expressed between conditions of a GEO RNA-seq study

Up-regulated or higher (250):
SCARB2, AIMP1, MEMO1, RPL36A, KCNK3, ITGA9, CTD-3105H18.4, LPIN1, IL11, DDX17, CMKLR1, SCG2, MUCL3, NWD2, RUFY1, NR3C1, RPS27A, LDB3, FAT1, FAM47E-STBD1, SYNJ2, TRMT11, SH3BP4, CAMK2D, MBP,
AC027612.6, AP000275.65, LILRA6, MTA1, FARP1, RPL35A, TPM4, WSCD1, FUT9, SPAG5, ELMOD1, RPS15A, COBLL1, FZD6, BTN2A2, HEPACAM2, ARHGAP42, ST6GALNAC4, SYT4, RGS10, MCC, STMN4, CCNI, RPL17, LIFR,
XKR4, KLHL36, MANF, EYA1, RAPGEF1, NACA, EPB41L3, CXCL12, PRDM4, HSPA6, ARG2, BTG3, CCER2, RHOQ, PTPN14, HEG1, SHISAL1, BRI3, EPHA2, PABIR2, TSPAN11, FABP3, TFPI2, ALAS1, JUN,
NES, CCNB1IP1, GPM6B, LDLRAD4, SNAPC3, RPS27, ZBTB7C, EIF4B, ZNF236, MARK4, SLC39A14, GEMIN8, STX3, TNC, DOK1, DUSP8, MCAM, RP5-1187M17.10, RPS25, HNRNPC, LGI1, WIPF2, LMF1, CNST, VEGFD,
RPL31, SLC17A6, ARHGEF6, PPA1, LMOD1, EIF2AK3, NBPF26, EGFR, EIF2A, TTC7B, RPL11, CFDP1, IFI44L, IFITM1, DUSP16, RMC1, BTF3, FILIP1L, KHDRBS3, NEUROD4, TMEM106C, ENDOD1, PPP1R15A, SOCS7, ANKRD36BP1,
EIF3E, DLG4, STK39, SLC16A6, PRKCSH, SLC16A9, CTNNA2, DUSP3, ZNF83, PDE10A, SYT13, ACTA1, TMEM209, CDO1, DRAM2, CASP3, TCEAL7, H1-0, TNFRSF19, GRAMD1A, CNN2, ABR, HRK, CFAP97, IL10RA,
PRDM8, GRK5, CAMKK1, ELFN2, SLC44A3, ZNF277, DDIT3, RPL34, FOXN3, PTPN21, KHDRBS2, RPL7, SLC6A3, MSMO1, WASHC1, KCNIP1, SDHAF4, ST6GALNAC5, STARD3NL, PALLD, SQLE, CCNG1, GPC6, UFL1, PABPC4,
CTD-3088G3.8, GOLGA2P10, INSM1, PDLIM3, RPS24, CREB5, PHYHIP, AP3D1, GNAZ, THBS2, SH3GL2, ODC1, CHLSN, ZEB1, SCCPDH, PRKCZ, KIZ, IGBP1, SPICE1, VASH2, ANGPTL2, PPP1R17, STK24, PKP4, DIP2C,
RIOX2, BDKRB2, PRSS56, IRF2BP2, ASB3, RBBP8, PIK3R1, RPL9, RPS29, LIPG, CERKL, GIT1, C11orf96, TEAD3, PPP1R1C, SSTR2, CLGN, B4GALNT4, DEPDC1, NRN1, GPS2, C8orf76, CCNA2, UHRF2, IGF2R,
TUNAR, FHL2, ARHGAP23, ZFAND2B, DUSP1, KCNMB2, RASGEF1B, GAB2, CCDC8, MACO1, ZNF441, RHOU, BDNF, ZNF25, STEAP1, PREX1, COL6A1, RPL26, WASH6P, PRDM1, INSIG1, NEUROD1, CEP131, QSOX2, RHOT1

Down-regulated or lower (250):
ABT1, ACAT2, ADAM19, ADCY7, ALDH1L2, AMN, APBA1, APBB2, APC, APLNR, ARHGEF4, ARL17A, ARRDC4, ASL, BEND3, BID, BLTP2, BMP3, BNIP3, BPNT1, C1QL4, C3orf52, CABP7, CD302, CEMIP2,
CHTF8, CIART, COG8, CORO7-PAM16, CTNNB1, DDI2, DDIT4, DDTL, DGCR2, DGCR5, DGCR8, DNAJA1, DNAJC22, DNASE1, DNMT3B, DOLPP1, DRC2, DUSP6, EEF2K, EEPD1, EGLN3, ELP1, EMILIN3, EOMES, EP300,
EPOP, ETV5, EWSR1, EXOC3L4, FAM168A, FASTKD5, FBXL8, FBXO9, FEN1, FNDC5, FOXRED1, G3BP2, GALR1, GFM2, GON4L, GPR39, GPR62, GRIN2D, GRM2, GTF2H2C_2, H2AC18, H2BC21, H2BC8, H3C6, H4C14,
HCFC1, HECW1, HELLS, HNRNPM, HSPA12A, HSPA8, IDH1, IER5, IGFLR1, INTS3, KDM3A, KIAA2013, KIF26A, KIF26B, LANCL2, LARS2, LBH, LHX2, LHX9, LLGL1, LMNB1, LMO3, LRRC55, LSS, MAP3K9,
MASP2, MAT2A, MCM4, MELTF, METTL3, MSTO1, MT-ND1, MT-ND5, MTHFD1L, MTO1, MTURN, MXD4, NAGPA, NCOA5, NDUFV3, NGFR, NOXA1, NPR1, NUTM2A, NUTM2D, NXF1, OGA, OPA3, PACSIN2, PARM1,
PCDHA8, PCDHB10, PCYT1B, PDE2A, PENK, PI4K2A, PIGW, PIK3R3, PIM2, PKD1P1, PLEKHD1, PNRC1, POC1B-GALNT4, POLR1A, POLR1G, POLR2A, POLR3H, POP1, PSAT1, PSPC1, PSPH, PTPN1, PYGL, QRICH2, RASIP1,
RBM12, RBM14, RBM4, RCL1, RET, RFLNB, RGMB, RGS8, RNASEK-C17orf49, RP11-153M7.3, RP11-2C24.9, RP11-540D14.8, RP11-736N17.11, RP11-977G19.10, RP3-403A15.5, RP5-1021I20.4, RPUSD2, SAFB, SANBR, SFPQ, SHH, SHROOM2, SLC10A5, SLC25A29, SLC27A3,
SLC2A1, SLC2A6, SLC35B2, SLC36A1, SLC38A10, SLC38A2, SLC5A3, SLC7A6, SLCO5A1, SMCR8, SP100, SPECC1L-ADORA2A, SPRYD4, SRA1, SRMS, ST8SIA3, SYS1, TICAM2, TIGAR, TM7SF2, TMEM129, TNFAIP2, TP53AIP1, TRANK1, TRAPPC4,
TSPYL1, TSSK4, TTC28, TTPAL, TUBA1A, TUBA1B, TUBA1C, TUBA4A, TUBB, TUBB2A, TUBB2B, TUBB3, TUBB4A, TUBB4B, TUBG1, TXNIP, TYW1, UBC, UBE2F-SCLY, UBFD1, UBTF, USB1, USF1, UTP20, VCAN,
VCP, VPS45, WDR11, XPOT, ZACN, ZDHHC14, ZDHHC16, ZFP64, ZFR2, ZKSCAN5, ZMYM3, ZNF235, ZNF326, ZNF425, ZNF470, ZNF530, ZNF551, ZNF552, ZNF708, ZNF71, ZNF749, ZNF772, ZNF789, ZNHIT2, ZSWIM8
